Silenced gene: HEATR5A
Species: Homo sapiens
Database: CM4AI KOLF21J CRISPRi Gene Perturbation Atlas, Harmonizome

Up-regulated genes (246):
ABCA4, ACLY, AGBL1, AGO2, AKR1B15, ALG1, ALG10B, ALOXE3, ANKRD36C, ARHGEF19, ARSF, ASIC4, ATXN7L1, B3GNT8, BAHCC1, BCAP31, BCAS1, BNIPL, C10orf120, C11orf87, C11orf96, C19orf38, C2CD4A, C3AR1, C6orf89,
C8orf76, CALCA, CAMTA1, CAPNS1, CATSPERD, CCDC154, CCER2, CD177, CD226, CD248, CD48, CD68, CDH10, CDK5R2, CENPK, CFAP141, CHAC2, CHRM4, CIMAP2, CMTM1, COL19A1, COPS6, CRHBP, CRIP1, CRYGB,
CSAG1, CTSF, CTSS, CXCL16, CXorf65, DDA1, DDX24, DDX53, DEK, DNTTIP2, DPEP2, DPH2, DRC7, DUSP8, ERMN, FAM167B, FAS, FGF20, FLCN, FOSB, FOXO6, FOXS1, GAGE10, GALNT15, GAPDHS,
GARIN4, GBX1, GCSAM, GFY, GMNC, GOLGA6B, GOLGA6L10, GP1BB, GPR52, GYPB, H3-5, HBB, HGF, HIC1, HNF1B, HPR, HPX, HTR3E, HYAL4, IER3IP1, IFI35, IL16, IL18R1, IRX1, ISL2,
ISM2, KIF18A, KLHL1, KLHL13, KRTCAP2, LAPTM4A, LETMD1, LHX2, LIN28A, LMO2, LRRC26, LY6S, LYPD5, LZTR1, MAGED4, MAP3K11, MARCOL, MB, MCHR2, MEIOSIN, MGST3, MICALL2, MIMS2, MRGPRX3, MRPL43,
MRPL53, MSANTD1, MTNR1B, MYL1, MYMK, MYOM3, NAA20, NAA60, NANOS3, NBEA, NCKAP5, NDUFA6, NOTUM, NPIPB15, NRARP, NRG4, NXF1, OLIG1, OR10A2, OR14K1, OR52N1, OR56A1, OSTN, OTOP2, P2RX2,
P2RY13, PA2G4, PADI1, PASD1, PAX4, PCDHB13, PEX12, PGGHG, PIGZ, PIWIL1, PLPP3, PNPT1, PON1, POPDC2, PRB2, PSMA4, PTGFR, PTGS2, PTH1R, PTPRN, RAG2, RASA1, RASA4B, REP15, REX1BD,
RGPD4, RHCG, RHOXF2, RNF151, ROM1, ROPN1, RPL37A, SAXO5, SIM1, SLC22A10, SLC22A25, SLC22A9, SLC25A42, SLC28A1, SLX1A, SMARCE1, SMIM41, SMIM47, SNAI2, SNX2, SNX31, SPATS1, SPDYE9, SPTLC3, SULT1A4,
SULT1C2, SYNPO, TBX3, TCF21, TDRD3, TEKTIP1, TFEC, TH, TLDC2, TMBIM4, TMEM132D, TMEM14A, TMEM225B, TMEM236, TMEM275, TMEM9, TMOD4, TNFAIP3, TNK1, TPBGL, TPRG1L, TPTE, TRPC4AP, TRPV5, TSPAN16,
TTC16, TTC32, TTLL9, TXNDC5, UFD1, UGCG, UNC93A, UPK1B, UROS, UTS2R, VAX2, VCPKMT, VWA3A, WNT3A, XCL1, XPO1, ZFP92, ZFTRAF1, ZNF513, ZNF808, ZYG11A
